Gene list: GSE197850 4 V 3 GLUCAGON HUMAN (part 2 of 2)
Species: Homo sapiens
Database: Enrichr library RummaGEO DrugPerturbations 2025
Study: GSE197850
Set type: genes differentially expressed after treatment with a drug or compound
Resource: https://rummageo.com/

Up-regulated or higher, continued:
MAGT1, DDI2, MALT1, RAPGEFL1, VEZT, RBPJ, AS3MT, ST6GAL1, HYAL2, FAM131A, UBE3A, MTMR9, TOGARAM1, MLLT3, RHOBTB3, PSMG1, PEA15, SLC28A1, SGTA, PREPL, ESYT2, SDHD, DPY19L1, TAGLN, AP5M1,
SMG5, PLEKHF2, ZNF431, CDK17, MARCHF7, MSH2

Down-regulated or lower (1514):
DOCK3, CDIPT, SH3RF2, ZDHHC11B, SFXN2, MARF1, RAB11A, EXOC7, DBX1, STIMATE, ARHGEF1, DTX3L, DMAP1, HSBP1, UFC1, DTNB, BASP1, PLSCR3, C12orf57, CYS1, PSMD4, MB, TACR1, MZT2A, DEAF1,
GPRIN3, PPP1R1A, LDOC1, NDUFAF3, ENHO, NHS, PPIA, MAN2C1, CECR2, OAF, PROC, AAMDC, SLC1A4, NUDT7, PHPT1, MYC, CHCHD5, RXRG, PRDM16, TOX, SLC45A4, HIGD2A, MOB3C, PGF, ARF5,
NDUFB3, MYO15B, ULK1, IFIT1, NAV2, PSMB6, DEDD2, SLC25A1, SEC31A, TMEM205, ANGPT1, CPZ, ANKRD18A, APBA1, LTBP4, MARCHF8, GRB10, PRDX5, CPXM1, SUPT20HL1, PET100, SLC13A1, NFIA, COX14, HERC6,
PGBD5, ZBTB20, SLC16A13, PGM2L1, SCRN2, ETV5, UNC5D, LAP3, PSMB3, DCX, COQ6, PYROXD2, LRRC4, S100A4, ITPR1, CX3CR1, XDH, NDUFA11, DLGAP1, ABHD6, STK36, ATP5MC2, SERINC1, MYL3, TBC1D5,
KRTAP12-2, MINDY1, AZIN2, TNS3, MORF4L2, BBIP1, FAM89B, SNX33, PAFAH1B3, SEPTIN4, AKIRIN2, RALY, HMGA1, SLC25A51, BCL6, KRT10, PROB1, RNF43, LPIN1, FLYWCH2, SIGIRR, TIGD6, GNAL, MDK, KCNJ2,
NIPSNAP3A, NGF, CRHBP, RASSF3, TNIP2, GCAT, VRK3, CAPN1, DRC4, NR3C2, AGR2, KCNIP2, PTPRA, PPP1R9A, NTPCR, MYH14, HRNR, GPX4, HINT1, FBXO32, PTCHD4, EDNRB, NRDC, SPX, SERP2,
PINK1, SCGB1D1, RADIL, HMGN5, FADD, BEX2, RBM48, ZNF333, SORCS3, EPN3, ODAD4, NPRL3, AGBL5, STING1, MTURN, ST3GAL1, PXMP2, MAGED1, CMBL, TPGS1, SLC27A5, CCDC134, MCEE, AMY2B, AKR1A1,
MAP1LC3B, TAF5, HFE, NDUFAF8, GNG5, IRX3, DHRS4, SPOCK3, ZNF618, NDUFB2, MSMO1, SKIC2, ING4, MAD2L2, PPM1J, GDA, BID, GRTP1, LSM4, ATP5ME, CSTF3, PYGO2, GLCCI1, SPDYE2, TERF2IP,
TMEM63C, DTD1, ESR1, RHOU, MORF4L1, CREBL2, DOCK4, PCDHB7, FRMD4A, FGFR2, RETREG1, BCAM, MSRB2, UQCR11, FERMT1, PRXL2A, PRDM8, SNRNP25, SULT1A2, COX7B, RPS2, LIMD2, SNX7, ADCY1, BAX,
HPCAL1, CD47, TDRD7, UROD, TWF2, SEPHS1, CDK11B, WIPI2, MCF2L, CDHR1, PTOV1, CUEDC2, ZNF630, NDUFB9, SELENOP, NRXN1, CYB5R2, SIGMAR1, EPDR1, COPB2, FAM110A, PAQR9, DZIP1L, HS6ST1, PPFIBP2,
GSTK1, MIMS2, NDUFS2, MKNK1, PSCA, PABPC1L, PTER, C2orf81, PLA2G3, UROS, ATP11C, EIF3I, TMC2, RNASEH2C, ABHD14A, HIBADH, GPRASP1, TMEM260, ARRDC1, PSMC1, SMIM26, SLC2A10, MYO5A, DTX2, LDAF1,
CAPNS1, ASPSCR1, EVL, CNRIP1, SGCD, MAGEF1, UQCRC1, ATP5MC1, UBL5, MVB12A, CUL9, USP11, SNCA, ZNF75D, GPR162, PARK7, TRAPPC2L, APOE, CDH13, ZNF70, EIF5AL1, AURKAIP1, HSD17B11, PMPCB, C19orf53,
SPRYD4, COX16, MGAM, PCDHB9, INTS1, DXO, MRPS34, SLC22A24, FRMPD3, MSL3B, H2AC4, CABLES1, ARAP1, HPGD, LRRC3, TRIM11, RSL24D1, BET1L, DECR1, COX7A1, ALG13, PER3, SC5D, RPS27L, TBKBP1,
PCDHGB6, LRSAM1, LPCAT4, LZTFL1, USH2A, PTGES2, MEIS1, PRDX2, C1orf115, HAAO, CD4, TUT1, CLEC11A, KDM4A, EIF4EBP2, PI4KA, GFRA1, ACACA, PLCD1, ACOT2, LAMTOR2, COMMD3, MYLIP, WDR24, FRMPD4,
SOAT2, MPST, PCCA, NT5M, FMC1-LUC7L2, PSMD1, PLD3, SYNE2, SLC7A8, NOS1AP, SPATA18, TIMM17B, ADD2, SNCAIP, CTXN1, ATP5MJ, PCDHA2, MID1IP1, ELF3, TUBGCP2, ABCA1, ZNF704, PRMT2, TFEB, GAMT,
COX5A, TMEM98, GPR22, PRDM1, SOAT1, DNAH14, NME2, GRID2IP, SEPTIN2, UFD1, MAPKAPK3, DACT1, LRRC75B, FITM1, COX6A1, FKBP8, GHITM, KIF27, LDLR, PPP1CA, PGRMC1, DCTN2, TBC1D17, FOXO6, USF2,
BTN3A3, VANGL2, PEBP1, COX7C, ABAT, RNPC3, CXXC4, APOC1, SNRPD2, VSIG10, ZNF846, SNRNP70, PGLS, KY, BMF, MAST3, SEC13, SORCS2, FBXW2, INSRR, TUFM, UNC13A, NOD1, PAPSS1, ATP6V1F,
HMGCR, ZNF274, BRINP1, ETHE1, NDUFB6, GABARAP, TRERF1, CUTA, TPPP, CHCHD2, HTR1B, ACBD7, NSG2, GCNT4, COPS7A, FXYD2, BOC, TRIM66, INSIG1, PHGDH, WDR83OS, SAP30L, TP53I3, KLHL7, SEC14L3,
ARMCX5, MPP2, DCTN3, DBI, ANGEL1, CORO2B, SPATA24, TSPYL2, EPB41, TMEM37, FAM124A, NOP10, CRAT, RDH11, SEC16A, SULT1A1, KCNT2, CCKAR, SMIM29, ACLY, SLCO3A1, ATP5PO, FRMPD2, TLE5, BCHE,
TMLHE, DHCR24, YBX1, ICA1, TM7SF2, SERTM1, NR1H2, SOD1, SLC26A6, TMEM69, POMT1, SHISA4, LGALS3BP, WDR44, COX7A2, KLHDC3, MICU2, CSF3R, CHTF8, PNLIPRP3, FUZ, SUSD4, BBS1, EPHA4, HBP1,
SALL2, SSC4D, SH3PXD2B, ATG13, PLEKHB1, SUCLG2, DYNLT2B, MOK, UNC13B, SCLY, FABP2, TSTD1, PML, ACYP2, ADNP2, HDAC5, CCAR1, BLOC1S1, SETD1B, CA14, TMEM97, CTXND1, CARMIL1, CCDC69, AMY2A,
AGPAT4, SCARF2, SLC6A9, RPLP2, HRAS, HNRNPA2B1, ADGRB2, SNAP91, ZNF300, REPS1, ASB15, SHTN1, PSMB5, RPL11, TSPAN14, KAZALD1, CRIP2, UGT1A1, PTCH1, PSG8, PARP14, H3C13, GAREM1, SYMPK, SPHKAP,
SLC41A3, LDLRAD3, MICOS10, GPS1, UBE2E2, INPP5K, PDE1C, RTRAF, LRRC17, ADIPOR2, SF3B5, ANKS6, MDGA1, SCAND1, GSTT1, PLEKHG4B, RPL23A, PCBD1, CADPS2, PDGFRL, PCDHGA5, RNF213, KLHL38, SERTM2, MICAL1,
WDR62, AKAP7, MYL6B, THTPA, LMBRD1, BABAM1, MDM4, DHCR7, GIPC1, ZNF428, DTWD1, SIRAL2, LY6D, ZNF106, PLCD4, TMT1A, ATP5MF, PACS2, SYNJ1, NEK8, ZBTB37, LRATD1, KCNMB3, DNHD1, FXYD6-FXYD2,
AIFM1, NCOA3, FBXO8, CCDC51, IMPDH1, CYBRD1, APOBEC3F, NDUFB11, TM9SF2, DCAF12L1, SPATA20, AKR1B10, RBM8A, YWHAB, PLPPR2, NRTN, ATP5PF, SEC14L2, SREBF1, NFE2L1, MAGED2, ANTXR2, TUBGCP6, PLEKHM3, SPTBN5,
ADRA2B, IFT20, NBPF11, CLTCL1, UNC5B, KCNH7, CDO1, ALDH2, RNF145, GPX1, SNX3, COQ4, ARF4, MARCKSL1, MARVELD3, EML1, SSBP3, FBXL20, UCHL1, ZDHHC11, VPS51, LOC102724560, ENKD1, AHCY, TMEM94,
TMEM167A, RASGRP1, HDAC6, ECHDC2, FHIT, LRRC66, NPC1, RHD, EFCAB7, SCN8A, RAB27B, RETSAT, UBFD1, FBXL4, ACSS2, CAMTA1, IFI27L1, PCDHGC4, PLXDC2, RGS14, SELENOW, ADAMTS7, RPL35A, PLEKHA6, NAP1L2,
NICN1, PLCG2, PRRG3, SEMA4B, ZMYND8, ARHGEF2, TCTA, TSC22D3, FMO5, GET3, FBXO40, IDH3B, WASHC2C, LYNX1, EEF1AKMT4, PCDH17, TMEM42, DAGLB, SNF8, HSD17B14, LPCAT1, ZNF233, ALDH6A1, CBR1, CTDSP2,
ATP5IF1, CCNB3, MFSD1, HNRNPH1, ATP5F1E, HUNK, HLA-DMA, PPOX, H2BC4, EMID1, ERCC5, S100A13, ANKRD63, C1orf105, CLEC2D, BAD, TPD52L2, PHACTR1, CARD8, PRR13, MRPS33, SCD, STX10, ADAR, ACOXL,
PRPS1L1, NIT2, HCLS1, ADAMTSL1, TNK2, TEPSIN, H2BC12, PWWP3A, PIMREG, CYP51A1, COMMD9, PDZRN4, COPS9, ATP6V0E2, TRAPPC5, GANC, XKR6, C11orf71, SNAPC2, FASN, GOLGA2, RIMBP2, STEAP3, IL17RA, BAHCC1,
PIK3R2, ZXDC, SLU7, SYF2, JUP, ICAM4, MXD4, UBTD1, ABCC6, MAP1B, IP6K2, HADHA, TSPAN11, ALDH16A1, RPL7, STX5, OTOGL, ACAA1, C1S, HNRNPA1, COX8A, STAT3, RAB43, DEPP1, ZBTB46,
ALDH4A1, RAB39B, H2BC26, PDGFRB, FRAT2, CADPS, HSD17B12, SMDT1, CDC42BPA, PCDHB2, ABHD14B, NDUFS3, MRPL51, PCDHB15, NUP88, PCDHB4, PMVK, MAGI2, MVD, TTC32, SUMF2, COL3A1, PTPMT1, SLC38A3, TSPOAP1,
RASL10B, CHRM4, SESN2, KCTD17, ZNF503, KLHL24, TCF7L1, BRD3, ANAPC13, SCAMP3, MTCH1, IGFBP4, ELOVL5, UNKL, ZC3H11A, PTP4A3, METTL4, ATP5PD, EPB41L4B, ATP8A1, RPS23, LRP1B, UBXN6, ABLIM3, LRFN1,
MYH6, SMIM10L2B, CTPS2, UBE4B, LRRC56, BACH2, HMG20B, ADAM11, REC8, HNRNPL, B4GALT5, AGPAT2, ZHX2, PABPN1, PIH1D1, PYCR1, ARMCX1, GRAMD1B, VPS11, RNF10, ERG28, SHISAL2B, PNPLA3, MYOM2, CLIC5,
GAP43, FBH1, IRS1, RNF144A, DLL1, PCDH18, GPR173, DHRS1, CAMK2G, ADGRG2, PSMB7, TKT, RHOBTB1, MRPS21, STK11, IL6R, LASP1, FAM50B, CPLX1, SH3RF3, PEX39, SND1, WDR18, PDCL, CTSD,
LRRC4B, MKRN1, C11orf87, KDM3B, ABTB1, PLIN3, MVP, BTBD2, RNPEPL1, PDGFRA, SCN4A, DOK6, FADS2, JAG1, TRAPPC6A, RTN2, HDAC10, NDUFV1, LYRM1, OGFR, HNRNPH3, RPS26, YPEL3, CXXC1, MADD,
TRIM56, HMGN3, NAGPA, PTRHD1, PIP4P1, TRAF7, TMA7, COX6B1, DHRS3, RARB, MRPL43, SPATA33, WBP1, HSD17B10, NLGN2, L3MBTL4, BKGD, TMEM256, GNB2, CYTH2, HDGFL2, NDUFS8, QPRT, IFT140, H2BC21,
CCDC60, ADAMTS6, ZNF580, NDUFA13, LBHD1, HSPB3, PAX6, TRO, GALNT18, PCDHA10, DGCR6L, MCCC2, RASA3, ALDH7A1, BCL2L11, IQGAP2, VASH2, SLC6A1, MAF1, ANKRD36C, MRPL57, IRF3, PLPPR3, LIN7A, FAM107A,
ZNF76, IRF9, ANAPC11, CYB561, RGL2, LRP8, IRX4, PCDHGB4, PPP1R16A, PCDHA3, NAA38, MXRA8, VWA5A, CLSTN1, AKT1S1, ERCC1, RBM4, INO80E, TMEM39A, BMERB1, EIF4EBP1, MAP2K6, TGFBR3, ATP5F1B, ALKBH7,
RORB, PSAT1, PRR36, STAT6, DPYSL2, RRAGA, DOCK1, MYO16, MMP11, FDFT1, DNAH12, DAND5, COQ8A, CNTROB, FAAH2, NAIP, PCYT1B, SLCO4C1, NDUFA1, ZFHX4, ZNF740, SPSB3, ACSL3, TOMM7, H1-10,
PIN4, HSD17B1, VHL, ELMO1, DDIT4L, MAPK14, VANGL1, LAMTOR4, TPSG1, MAP3K3, DPP10, SP8, C1orf122, BUB3, ELOB, OPRK1, ERI3, TSHZ2, CLTB, HROB, ADRA2C, KIAA0930, CCDC71L, TESMIN, DACH1,
H2AC11, TDRD6, JAKMIP2, TCP11L2, TSPEAR, HADH, TSNARE1, KCNN4, ADD3, MFAP2, ANTXR1, ZMAT1, MAZ, ISOC2, WIZ, ASB16, FAHD2A, SESN3, MMAB, TEAD2, KCNJ5, CHDH, PTMS, ENO3, POLR2I,
TMEM178B, SSBP1, COL6A1, FOXO4, DHFR2, RPS28, S1PR3, BLTP1, AK1, C1QL1, STRBP, LZTS1, SDK1, ANKRD36, ERP29, PPP2R5A, ACO2, ERBB2, SHD, FPGT, PTPRS, STK10, NDUFAB1, NKX2-5, H2BC11,
SLC12A6, SLC27A6, ZNF841, NIPSNAP1, NDUFS6, PLA2G6, IQCE, MMP24OS, ITGA9, MAFA, SPNS1, ZNF677, COPG1, ABCG1, RBM33, HAGH, IGSF11, CHORDC1, ERH, TMEM229B, CACNA1G, TTLL1, TMUB2, APOBEC2, PPFIA2,
TMEM150C, COX5B, COX6C, TRAPPC1, CBX2, PDE11A, APOBEC3C, RPS9, IDH1, GPX3, MIER2, FIBP, CCDC28B, RNPEP, EFNB1, ABCC10, NDUFA3, SRMS, C8orf82, CDRT4, SLC9A9, PSMC5, TBCB, SFRP2, SLCO5A1,
TJP2, MBOAT7, CAMK2A, SMIM30, ZNF385A, CPM, TSEN34, SMIM44, NDUFB7, C4A, RNF152, TECR, ANK1, NDUFB1, KLHL17, GPR37, MAPK3, RPL34, BICRA, YBEY, SLC35E2B, PPARD, CDPF1, MAPK12, NBPF15,
RIMS3, FAH, IFI27L2, HES6, MXD3, PDHA1, DYNLRB1, ELOVL6, MUSK, FAM227B, TCEA3, MYLK3, PARD6G, CETN2, DRD1, ADRM1, CREB3L4, PSME2, FAM149A, DGLUCY, FBXL15, NUDT14, PLEKHH3, FRAT1, RBP1,
GSTM2, SLC35D3, BANF1, ABCC5, ANOS1, COXFA4, H3C7, THOC5, SNORC, UBALD2, RCAN2, GLYCTK, ARFGAP1, FIS1, PDHB, SKIDA1, MAPRE3, TP53INP1, H2AC25, BAHD1, MYZAP, SLC1A2, ZFTA, TGFBR2, TTYH1,
RMDN2, FGF18, PIK3R3, THRA, PTPRU, ATP5MK, UBAP1L, OSR1, HSPA1A, NECTIN1, ATP6V1H, NQO2, AFAP1, B4GALNT1, DHRS7C, CYB5A, TSC2, GDPD5, GOT2, JOSD2, BRSK2, ZNF460, H2AC19, GATB, PPP1R7,
PCDHB3, G0S2, B3GNT7, MADCAM1, PBX3, OSBPL3, TCF25, CORO7-PAM16, PLA2G4F, WSCD1, DMKN, ANKRD11, ALDOC, GTF3C6, ASAP3, MSRA, SLC4A8, BOLA2B, TSC22D1, TBC1D7, AMT, CEP126, SH3D19, SCUBE3, ONECUT1,
PIK3IP1, LRRC34, FGF16, SYCP2, TOM1L2, ECHS1, MICU1, SQLE, IKBKE, HECTD3, ACOT1, EIF4E3, PARP4, PPP2R2B, MRAP2, CITED4, HMGCS1, INSYN1, UQCR10, CEP162, CCDC160, ADRB2, CYP27A1, MRPL30, NT5C1A,
MCCC1, CRADD, NKAIN2, ABLIM2, HDAC9, USH1C, GJA5, ACOT7, H2AC6, PLEKHA4, SEC24D, TALDO1, IL17RD, ARHGEF3, CCDC39, UBL7, ATP5F1D, ZNF524, PARD3B, TVP23C-CDRT4, SLC38A1, FIBCD1, LAPTM4A, PCK2, HHAT,
OLFM3, MDH1B, BMP4, TOMM5, KIZ, NDUFB4, NDUFA2, TMEM80, PRDX3, EDA, ISCU, FTH1, RPS29, CCDC159, TXN2, TRIM5, SNRPA, NPRL2, ACSF2, SYT7, POLR2J, UQCRH, DCAF11, KBTBD11, GAS2,
ISL1, SEMA6D, CSAD, FDPS, ABR, MSL3, ARL3, RPP25L, GJA3, RAPGEF3, CYP4V2, SEMA6A, LMO2, BAG6, MZT2B, DCAF12L2, MVK, PCCB, HINT2, NHP2, PMF1-BGLAP, USP43, LMBR1, MED18, SLC27A1,
FGF20, SFMBT2, NHSL1, GNG2, LYRM4, TMEM163, CYB561A3, TRIB2, DRP2, H2BC5, DMAC1, FNDC5, H4C15, ECHDC3, RBFOX1, C1orf226, GRID1, NSDHL, ASB11, MAGEH1, MRPL23, UBB, PLXNB2, FIBIN, AACS,
PCARE, ARF3, PCDHB14, MTNR1B, SLC6A13, SERPINF1, SFSWAP, JMJD7, ADD1, RARG, HYPK, AGA, FLOT2, H2BC17, TMEM230, VPS28, PIR, ACACB, ACSS3, HIF1A, G6PC3, TSLIG3C, HCN4, IVD, COL11A2,
POLE4, DNAI3, ZFYVE1, KDM5A, ACYP1, TOP3B, POLR2J2, STARD4, PNPLA2, MTMR10, SMPD3, FAM117B, NHERF1, FRMD4B, NPEPL1, PPA2, NFATC2IP, SREBF2, CDKN1C, TSPAN16, B3GALT2, EPAS1, PRPSAP1, CIB2, SNN,
IFIH1, EIF3K, TMEM26, GCDH, AMPH, RGS12, GRAMD4, RFX5, ZNF784, TLE2, ASF1A, CCDC57, MACROD2, PDE9A, COL2A1, FZD5, PCSK9, WDR45, CCDC9B, SIAE, PANX2, UBA1, TESK2, RAB1B, NGRN,
PTPRG, LDHD, OPCML, SHCBP1L, FAXDC2, EPHX2, MFNG, FAM171A2, KBTBD13, SNRNP35, ACOX2, FBXL7, CCND1, COMMD4, VSIG2, COX4I1, DYNC1I2, SEPTIN3, MARCHF11, SUMO2, BCO2, BCAP31, CUL7, TNRC6B, CDH4,
EAPP, PLXNB1, DPM3, GCA, HSD17B7, SERF2, PDSS2, IDI1, DND1, RTL8A, PDCD4, TBX5, LACTB2, GNAS, ATP5F1A, PKIB, PLAAT1, STRA6, MYBPHL, GABRB3, CORIN, NAA80, RXRA, MAGED4, SGCA,
CMPK2, IL17RC, BAIAP2L2, MMP1, SMARCA2, HIBCH, UBXN7, FOXP4, HADHB, SLC30A4, RRBP1, CHMP2A, NFATC2, ZFTRAF1
